# Modafinil-17.5 mg/kg in Saline-Rat-Liver-3d

Organism: Rattus norvegicus
Source: Enrichr library DrugMatrix
Set type: genes differentially expressed in rat or human cells and tissues after a compound
Resource: https://ntp.niehs.nih.gov/drugmatrix/

Up-regulated or higher (281):
Gsr Ptgis Mrpl32 Psma6 C1qbp Hadh Rpl32 Cstb Mrpl16 Rraga Pfkfb1 Nipsnap1 Mrps33 Yipf1 Orm1 Uqcrh Eif2s1 Ndufb11 Apoa2 Pon1 Nlgn2 Psmb2 Gch1 Gstm1 Gsta3 Hmga2
Npm1 Tnfsf12 Tpt1 Rpl10a Cyp3a23-3a1 Ndufs2 Map2k5 Gstp1 Dnajb9 Atp5f1d Glyatl2 Acaa2 Mrps35 Hp Pts Ppp2r5e Cib1 Pfdn1 Rnf7 Slc22a1 Zfand6 Wfdc2 Tbca Psme1 Comt
Arg1 Rps10 Rps5 Cyp3a18 Tceal8 Rab11a Polr2i Pgrmc1 Lyplal1 Fmo1 Akr7a3 Mrpl43 Sqor Ptgr1 Uqcrc2 Hprt1 Rps17 Mcee Skic8 Btf3 Spp2 Timm10 Kti12 Perp Gdf15
Dctpp1 Sult1b1 Serpina3m Gtf2h5 Slc37a4 Rpl39 Yipf5 Rpl6 Bri3 Ugt2b15 C4bpb Lamtor2 Rps19 Cyb5a Immt Mgmt Popdc2 Timm23 Stmn1 Tmem50a Gsta2 Gnpnat1 Sdhd Rps6 Rpl35a
Psmb10 Decr1 Nubp1 RGD1561181 Serp1 Fkbp11 Rab5if Fzd5 Grpel1 Ibsp Slc25a3 Gys2 Isyna1 RGD1564906 Park7 Atp5f1a Atp5f1c Fth1 Icam1 Atp5mf Hcfc1r1 Rpsa Esd Cox7b Cdk9
Erlin1 Hsd17b2 Sds Sdf4 Mrpl17 Farsb Cbr4 Ebpl Prpsap2 Cox14 Cox7a2l Jagn1 Ppcs Atp6v1f Ncl-ps1 Hacl1 Fmo5 Emc3 Hsbp1 Wdr12 Eif2s2 Gadd45gip1 Trappc13 Mdh2 Tmem126a
Hoga1 Serpina3n Rack1 Mrpl18 Ttc1 Rpl29 Trappc6a Adi1 LOC679725 Mrpl15 Arf4 Serpina10 Akap4 Gchfr Rps20 Ube2b Sult2a1 Tmem205 Mat2b Ran Acyp1 Prdx4 Manf Smad5 Khk
Cmbl Alb Eef1b2 Rpl10 Isca2 Rps7-ps20 Baat Glod5 Ldha Aadac Rps8 Adora3 Uox Eif4a1 Fgb Selenoh Nr1i2 Vps29 Cycs Vdac2 Mgst1 Selenow Tprg1l Ywhah Bsg
Acadm Dnaja2 Ssr2 Mterf4 Rbbp7 Rps11 Gstt3 Apoa1 Ldhd Hspa8 Calm2 Tmt1a Rnls Proc Psmb4 Gemin6 Acat1 Mrpl41 Rnd2 Pfdn5 Ang Tmem14c Creg1 Acaa1b Nupr1
Apoc1 Tmem256 HSD3B Ddc Pxmp4 Txn1 Rps15 Hdip1 Psma2 Selenbp1 Smim7 Ldhal1 Phpt1 Prdx1 Cldn3 Enpp2 Naxd Pnpla2 Paox Rpl12 Sec23b Sult1e1 Pebp1 Rps3a Sec11a
Polg2 Azgp1 Prdx2 Vdac3 Retreg1 Mat1a Cops9 Atp5mc1 Spcs3 Klhl24 Ctsh Mrps7 Cks1b Slc25a30 Rdh16 Ivns1abp Cpt1a Ugdh Atp5pb Ndufb8 Pc Atp5po Pold4 Pbld1 Selenof
Cyp2c22 Ephx1 Mbl1 Bcap31 Nme2

Down-regulated or lower (319):
Dus1l, Adtrp, Adh1c, Ghdc, Enpp3, Avpr1a, Znrf1, Txnip, Prodh1, Srd5a1, Napa, Gnmt, Pmvk, Cd74, Echs1, Ppa1, RT1-Da, Ier2, Slc25a25, C4bpa, Shmt2, Dab2ip, Rnf130, Helz2, A2m,
Hrg, Slc27a2, Nfib, Tacr1, Furin, Cth, Tmed9, Igfbp3, RGD1309362, Rdh7, Cd302, Hspe1, Oaf, Ftcd, Smpd1, Mif, Abcc6, Tcp1, RGD1565157, Arhgef19, CES5, Tst, Hsd17b6, Asic3, Tsku,
Scp2, Pdia4, Atp5mc3, H1f0, Gucy1b2, Gckr, C13h1orf115, Mbd3, Ttn, Ctss, Myd88, Pkdcc, Atp1b1, C1qb, Fbp1, Fdft1, Hal, Pacc1, Cdc50a, Tubb4b, Tollip, Nomo1, Ei24, Nptxr, Shfl,
Slc19a2, Insig2, Fasn, Alas2, Plpp3, Prodh2, Serpina11, Bmal1, Acsl1, Serping1, Mvd, Atp6ap2, As3mt, Cp, Tmed7, LOC685548, Hspa5, Pnrc1, Pmpca, Hmgcs1, Prelid1, Slco2b1, Akr1d1, Ugp2, Mst1,
Rnf10, Pgrmc2, Gk, Dcxr, Nos2, Pah, Plg, Cmtr1, Psme4, Ubqln1, Dynll2, Ndufb10, Dmgdh, Mgat4b, Cd14, Nsdhl, Serpina3c, Sumo3, Eef2, Slc38a2, Rbm8a, Myh9, Rbm25l1, Acads, Rpl18,
Pxmp2, Vtn, Lrp1, Hnrnpk, Dlc1, Cbs, Btg2, Gclc, C3, Ivd, Alcam, Ip6k1, Mogs, Mgat3, Ankrd13c, Pck1, C9, Cyp2f4, Psmc2, Gldc, Rrp7a, Pttg1ip, Tm9sf2, Fcna, Slc6a13,
Sypl1, Acadvl, Tent2, Rcbtb2, Xpo7, Mrps16, Ctdsp1, Hnrnpm, Cyp51, Sparc, Mpnd, Acox1, Fahd2a, Cavin3, Sdhb, Pgap6, Mien1, Aifm1, Cyp2c11, Pitpnb, Cdo1, Ca3, Kank1, Vps51, Apoe,
Fbxw5, Acly, G6pc1, Apoa5, Ephx2, Septin9, Cfi, Peli1, Prlr, Ebp, Lcat, Lcn2, Cxcl12, Pkig, Crot, Acss2, Ccdc47, SULT1C1, Fetub, Pdia5, Itih4, Optn, Copz1, Ppp1r3c, St3gal6,
Stard10, Gck, Diaph1, Clu, Phb2, Lhpp, Aif1, Sub1, Cyp1a2, Itih3, Acsl3, Tsc22d1, Osgin1, Dgat2, Bckdhb, Papss2, Acp2, Dhtkd1, Psmg1, Irf2bpl, Pex13, Serpind1, Hao2, Cisd1, Vegfa,
Pabir1, Pecr, Notch2, Hibadh, Cpb2, Sc5d, Gc, Canx, Chka, Ndufa3, Adam15, Tmem150a, Zfp36l1, Rai14, Dnpep, Psma5, Rbis, Nudt4, Ces1c, Inmt, RGD1565889, Adamts1, LOC100125365, Tmem176a, Rida,
Cyp2c6, Mrps5, Swi5, Lypla2, Fabp7, Slc25a10, Sigmar1, Gbe1, Fads1, Kctd6, Msmo1, Ube2f, Retsat, Stac3, Acsl4, Fabp1, Clpx, Pgk1, Dpp4, Maob, LOC120101643, Apcs, Capn15, Slc39a8, F10,
Tln2, Sft2d2, Mtarc2, Kynu, Tyrobp, Plau, Sult1a1, Sod1, G0s2, Aldh3a2, Acadl, Mrfap1, Alad, Emc10, Pdia3, Srsf5, Slc10a1, Hacd2, Fbxo7, Arap1, Grhpr, Plcg1, Eif5, Carhsp1, Rbp1,
Wbp1l, Ethe1, Kdelr1, Ccl6, Rarres2, Sert1, Lipc, Prph, Snw1, Wsb2, C1qa, Cyp2e1, Etfb, Mtarc1, Reln, Plekhb1, Inpp5b, Map4k3, Amfr
